Organism: Homo sapiens
Source: Harmonizome dataset LINCS L1000 CMAP Chemical Perturbation Consensus Signatures
Set type: small molecule perturbation
Association: gene-small molecule associations by differential expression of gene following small molecule perturbation
Measurement: gene expression by L1000 assay

Increased expression (219):
ZNF16, QRICH1, MRPL44, CNN2, GTF2A1, AMOT, HNRNPC, FBXO40, HOXA3, HOXA6, PTMA, PBX3, TRMT112, H1-4, ANAPC15, CNGB3, ACTL6B, PLAAT2, ASMT, MYL9, SLC25A23, KRT13, TSR2, DDX6, P2RX2,
BLM, GPX1, PUS7L, LY6D, SCNN1G, CD74, TARBP2, UBE2NL, ADRA2B, HCLS1, PAAF1, DENND2B, MYH6, AKIP1, SAE1, PSMB3, NCF4, NR2C2, PTPRT, DBP, HBS1L, GNAO1, TRPC3, HLA-DRA, TBX5,
UROS, FAF1, LOC100130331, CPAP, NCAPD2, CNOT9, ZFP64, TULP4, CDCA3, NPY6RP, GID8, MAP3K20, SMAD9, CCNK, PCSK2, COPE, SBNO1, CASQ2, VANGL1, KLHL1, ZCWPW1, LINC00623, MAP7D3, FES, SFXN1,
MGAT1, LSM4, ILRUN, WDR70, MRPL49, RAD51, ORC3, RBM6, IL1RN, PTGES3, CNP, SLC22A11, SLC1A2, CSDC2, IFITM3, CCT8, MYBPC1, YJU2, OSM, APBB1IP, CDCA4, FAF2, SPOUT1, MAL, PLA2G6,
CD48, PAFAH1B2, NUDT1, UTS2, CSTA, ALPK3, VPS33A, HIRIP3, PKMYT1, SIDT1, DDX41, ART1, QDPR, RNASEH2A, TAGLN, ALDH3A2, CNN1, PIAS2, VAPB, DPYS, NT5C3A, TUSC2, FTCD, SLC6A13, TP53,
LCN2, ARMCX4, CDKL2, BHMT, KIF18A, ALDH3B2, IFITM2, WNT16, NSD1, FANCC, CA14, CREB3, IRAG2, PRSS23, ZSCAN12, WASF1, CDKAL1, LILRA4, CSTF2, FAM174B, H1-5, VIPR2, CACNA2D3, KRT6A, MYBL2,
SCNM1, ALG8, SERPINA3, CARD8, SNX17, SEMA3F, COMMD9, ZNF185, BABAM2, NEBL, WDR41, RAB30, PTEN, RARRES2, HTR5A, PKD2L1, LMAN2L, RAP1GDS1, PIGP, NHEJ1, HMGN2, GRK3, LINC00339, MEIS2, RPA2,
ATG7, TG, ATF7, CD86, MAPKAPK3, CA5A, ANGPT4, PCLO, PRKG2, RANBP1, ARHGAP1, DCXR, SHQ1, FLT3, COPZ2, ILK, ZFPL1, MRPL23, NOX4, S100A7, HMGN1, SMC6, ZNF442, KRT6B, CDH6,
ANO3, HGH1, TUB, PLBD1, RGR, PLEK, BCL11A, BANF1, ARMC9, HACL2, EDA2R, TSPY1, CDC42SE1, SPATS2, SPRR1A, UBE2C, GPX4, KCNC3, LMOD1

Decreased expression (199):
CLASRP, MAPK8IP3, SLC20A1, DUSP6, STK17A, EGR3, LIF, NOLC1, ESF1, SLC30A1, GNA11, DLST, EGR2, BAIAP2L2, S100A6, PTPRR, DUSP4, FAM131A, EFNB3, PPARG, ZNF768, LMNA, PCDH9, ETV1, SPRY1,
HOMER1, LGALS14, KAT6A, MCL1, PNPLA3, LAMB1, ACAD8, PER2, TNFRSF10B, MGLL, BLVRA, LONP2, KDM7A, ST3GAL1, ALAS1, OPN3, SEMA6D, OR1E1, ZNF814, SEPTIN9, MMP14, GAREM1, TSPAN8, STAG2, NEDD9,
HNRNPA0, BCL3, TNPO3, GMCL1, LPIN1, EZH2, COBL, ABCG1, GCNT3, IMPA2, EP300, JMJD1C, ETV5, HPGD, PIGG, FGFR1, KIAA0040, STX18, TRAF4, GLYR1, RUFY2, GNPDA1, NEAT1, GNG12, GGCT,
NPM3, GSTT1, STK26, CCDC47, IL11, TSC22D2, WDR59, SETBP1, PROM1, AVL9, VCPKMT, ZNF654, CHST2, IRS1, MMP16, B4GALT6, C9orf78, REV3L, DDX10, MAFF, APOD, CX3CL1, IGF2R, MCM2, MIR22HG,
VEGFD, PLCG1, CAMTA2, TFPI2, MLXIP, PEX26, GCM1, MECP2, ROPN1B, CD34, GTPBP2, RNF24, EMP1, LRRFIP1, CROCCP2, SRRM2, EML2, MROH7, C2orf68, KDM5B, TNFRSF25, CORO2A, CTSL, CNMD, AGAP1,
ZBTB7A, NPY5R, SOX4, UPP1, THOC2, SNTB2, FKBP10, BMP5, CEBPB, SLC26A2, RAB7A, MAST4, KCNK1, RGS6, STAT5A, ANK3, UGT8, NOAZFP, CDH17, PHLDA2, TIPARP, ABCC2, MYO7B, CHD9, PTPN14,
UQCRH, TAP2, MEX3C, SEMA3A, PDLIM2, RALGDS, TOB2, TNFAIP1, WWTR1, CSNK1E, PDPK1, DHRS11, HNRNPA3, ZFP36, CCNJL, KATNB1, ELAC2, SLC35E1, AHCYL1, PLCH1, ITGA10, SUN1, HNRNPDL, EPS8, ODR4,
GDF10, IDH3B, YES1, FHOD1, PPRC1, TRIB1, AGGF1, NUMB, FOSL1, ACSM3, C1QL1, MAD2L1BP, LRP12, ZNF510, WDTC1, LSM5, TTC19, MFHAS1, TFPI, HEY2, PI4K2A, KLF3-AS1, BTN2A1, SLC38A7

Gene list: BRD-K42084582
